BRD-A04706586_Dibutyryl-cAMP, sodium salt_COV644_6.0_h_10.0_um
Homo sapiens, Harmonizome dataset LINCS L1000 CMAP Signatures of Differentially Expressed Genes for Small Molecules

Set type: small molecule perturbation
Association: gene-small molecule associations by differential expression of gene following small molecule perturbation
Measurement: gene expression by L1000 assay

Increased expression (82):
- IL7R (interleukin 7 receptor)
- IGLJ3 (immunoglobulin lambda joining 3)
- RAPGEF4 (Rap guanine nucleotide exchange factor 4)
- SERPINA1 (serpin family A member 1)
- ZSCAN18 (zinc finger and SCAN domain containing 18)
- C11orf71 (chromosome 11 open reading frame 71)
- IGKV1-5 (immunoglobulin kappa variable 1-5)
- PDGFC (platelet derived growth factor C)
- CPA3 (carboxypeptidase A3)
- TEK (TEK receptor tyrosine kinase)
- PDLIM3 (PDZ and LIM domain 3)
- PAK1 (p21 (RAC1) activated kinase 1)
- HSD17B6 (hydroxysteroid 17-beta dehydrogenase 6)
- DUOX2 (dual oxidase 2)
- JCHAIN (joining chain of multimeric IgA and IgM)
- WARS1 (tryptophanyl-tRNA synthetase 1)
- PLBD1 (phospholipase B domain containing 1)
- TRD (T cell receptor delta locus)
- LRRC17 (leucine rich repeat containing 17)
- CHGB (chromogranin B)
- VAMP1 (vesicle associated membrane protein 1)
- SULF1 (sulfatase 1)
- CPB1 (carboxypeptidase B1)
- COL11A1 (collagen type XI alpha 1 chain)
- IGLV3-19 (immunoglobulin lambda variable 3-19)
- ZFPM2 (zinc finger protein, FOG family member 2)
- GNLY (granulysin)
- MXRA5 (matrix remodeling associated 5)
- ZNF91 (zinc finger protein 91)
- LEF1 (lymphoid enhancer binding factor 1)
- MEF2C (myocyte enhancer factor 2C)
- IGKV3-20 (immunoglobulin kappa variable 3-20)
- DCN (decorin)
- CA1 (carbonic anhydrase 1)
- CA4 (carbonic anhydrase 4)
- IGHD (immunoglobulin heavy constant delta)
- NCAM1 (neural cell adhesion molecule 1)
- DACH1 (dachshund family transcription factor 1)
- MICAL2 (microtubule associated monooxygenase, calponin and LIM domain containing 2)
- ARMCX2 (armadillo repeat containing X-linked 2)
- SCGB2A2 (secretoglobin family 2A member 2)
- IFT74 (intraflagellar transport 74)
- ITGA8 (integrin subunit alpha 8)
- TRDV3 (T cell receptor delta variable 3)
- NR4A2 (nuclear receptor subfamily 4 group A member 2)
- SFTPB (surfactant protein B)
- MS4A12 (membrane spanning 4-domains A12)
- TYROBP (transmembrane immune signaling adaptor TYROBP)
- XIST (X inactive specific transcript)
- HYOU1 (hypoxia up-regulated 1)
- GSE1 (Gse1 coiled-coil protein)
- CD52 (CD52 molecule)
- GUSBP11 (GUSB pseudogene 11)
- COL8A2 (collagen type VIII alpha 2 chain)
- PTPRD (protein tyrosine phosphatase receptor type D)
- STC1 (stanniocalcin 1)
- ROBO1 (roundabout guidance receptor 1)
- LRRC15 (leucine rich repeat containing 15)
- C6orf62 (chromosome 6 open reading frame 62)
- CPE (carboxypeptidase E)
- CXCL10 (C-X-C motif chemokine ligand 10)
- 1060P11.3
- ST6GALNAC5 (ST6 N-acetylgalactosaminide alpha-2,6-sialyltransferase 5)
- APOC1 (apolipoprotein C1)
- LDOC1 (LDOC1 regulator of NFKB signaling)
- FOXE1 (forkhead box E1)
- NTS (neurotensin)
- ST18 (ST18 C2H2C-type zinc finger transcription factor)
- WNK1 (WNK lysine deficient protein kinase 1)
- IRF9 (interferon regulatory factor 9)
- MYBL1 (MYB proto-oncogene like 1)
- CEACAM7 (CEA cell adhesion molecule 7)
- CADM1 (cell adhesion molecule 1)
- AKT3 (AKT serine/threonine kinase 3)
- RTN1 (reticulon 1)
- TFPI2 (tissue factor pathway inhibitor 2)
- ZNF331 (zinc finger protein 331)
- TRBC1 (T cell receptor beta constant 1)
- CXCL9 (C-X-C motif chemokine ligand 9)
- PLA2G12A (phospholipase A2 group XIIA)
- IGHM (immunoglobulin heavy constant mu)
- RGS1 (regulator of G protein signaling 1)

Decreased expression (125):
- ACLY (ATP citrate lyase)
- ACTA2 (actin alpha 2, smooth muscle)
- ACTB (actin beta)
- AKR1B10 (aldo-keto reductase family 1 member B10)
- AKR1C1 (aldo-keto reductase family 1 member C1)
- AKR1C3 (aldo-keto reductase family 1 member C3)
- AKT1 (AKT serine/threonine kinase 1)
- ALCAM (activated leukocyte cell adhesion molecule)
- ALDH1A1 (aldehyde dehydrogenase 1 family member A1)
- ALDOA (aldolase, fructose-bisphosphate A)
- ANXA2P2 (annexin A2 pseudogene 2)
- AQP3 (aquaporin 3 (Gill blood group))
- ARPC1B (actin related protein 2/3 complex subunit 1B)
- ATP1A1 (ATPase Na+/K+ transporting subunit alpha 1)
- ATP5MC3 (ATP synthase membrane subunit c locus 3)
- ATP6V0B (ATPase H+ transporting V0 subunit b)
- ATP6V0E1 (ATPase H+ transporting V0 subunit e1)
- CALM1 (calmodulin 1)
- CAPNS1 (calpain small subunit 1)
- CASP2 (caspase 2)
- CASP7 (caspase 7)
- CD164 (CD164 molecule)
- CD24 (CD24 molecule)
- CD47 (CD47 molecule)
- CD59 (CD59 molecule (CD59 blood group))
- CDC25B (cell division cycle 25B)
- CDKN1C (cyclin dependent kinase inhibitor 1C)
- CEMIP2 (cell migration inducing hyaluronidase 2)
- CLTC (clathrin heavy chain)
- CMTM6 (CKLF like MARVEL transmembrane domain containing 6)
- CNDP2 (carnosine dipeptidase 2)
- COL1A1 (collagen type I alpha 1 chain)
- CRIP1 (cysteine rich protein 1)
- CXCL12 (C-X-C motif chemokine ligand 12)
- CYP1B1 (cytochrome P450 family 1 subfamily B member 1)
- CYTL1 (cytokine like 1)
- DDX3Y (DEAD-box helicase 3 Y-linked)
- DNAJA1 (DnaJ heat shock protein family (Hsp40) member A1)
- EBP (EBP cholestenol delta-isomerase)
- EIF1AY (eukaryotic translation initiation factor 1A Y-linked)
- ENO1 (enolase 1)
- EPHX1 (epoxide hydrolase 1)
- FABP4 (fatty acid binding protein 4)
- FABP5 (fatty acid binding protein 5)
- FABP7 (fatty acid binding protein 7)
- FASN (fatty acid synthase)
- FHL2 (four and a half LIM domains 2)
- FLNA (filamin A)
- FOXJ3 (forkhead box J3)
- GFUS (GDP-L-fucose synthase)
- GNAS (GNAS complex locus)
- HNRNPL (heterogeneous nuclear ribonucleoprotein L)
- HSP90AA1 (heat shock protein 90 alpha family class A member 1)
- HSPB1 (heat shock protein family B (small) member 1)
- HSPB8 (heat shock protein family B (small) member 8)
- HSPD1 (heat shock protein family D (Hsp60) member 1)
- IARS2 (isoleucyl-tRNA synthetase 2, mitochondrial)
- ID2 (inhibitor of DNA binding 2)
- IGFBP2 (insulin like growth factor binding protein 2)
- IGFBP4 (insulin like growth factor binding protein 4)
- IMPA2 (inositol monophosphatase 2)
- ITGA6 (integrin subunit alpha 6)
- JAK1 (Janus kinase 1)
- JPT1 (Jupiter microtubule associated homolog 1)
- KANK2 (KN motif and ankyrin repeat domains 2)
- KPNB1 (karyopherin subunit beta 1)
- LAMP1 (lysosome associated membrane protein 1)
- LASP1 (LIM and SH3 protein 1)
- LIG1 (DNA ligase 1)
- LYN (LYN proto-oncogene, Src family tyrosine kinase)
- MALL (mal, T cell differentiation protein like)
- MAPT (microtubule associated protein tau)
- METRN (meteorin, glial cell differentiation regulator)
- MRPL12 (mitochondrial ribosomal protein L12)
- MSRA (methionine sulfoxide reductase A)
- MSX1 (msh homeobox 1)
- NCOA4 (nuclear receptor coactivator 4)
- NPC2 (NPC intracellular cholesterol transporter 2)
- NUTF2 (nuclear transport factor 2)
- OXA1L (OXA1L mitochondrial inner membrane insertase)
- PEBP1 (phosphatidylethanolamine binding protein 1)
- PFKP (phosphofructokinase, platelet)
- PKM (pyruvate kinase M1/2)
- PLK1 (polo like kinase 1)
- PPARG (peroxisome proliferator activated receptor gamma)
- PROM1 (prominin 1)
- PRPS1 (phosphoribosyl pyrophosphate synthetase 1)
- PSCA (prostate stem cell antigen)
- PSPH (phosphoserine phosphatase)
- PTMA (prothymosin alpha)
- RAB25 (RAB25, member RAS oncogene family)
- RAB4A (RAB4A, member RAS oncogene family)
- RBMS1 (RNA binding motif single stranded interacting protein 1)
- RFC2 (replication factor C subunit 2)
- RPP38 (ribonuclease P/MRP subunit p38)
- RPS26 (ribosomal protein S26)
- RPS4Y1 (ribosomal protein S4 Y-linked 1)
- RPS6KA1 (ribosomal protein S6 kinase A1)
- SCD (stearoyl-CoA desaturase)
- SLIRP (SRA stem-loop interacting RNA binding protein)
- SLPI (secretory leukocyte peptidase inhibitor)
- SPATS2L (spermatogenesis associated serine rich 2 like)
- SPINT2 (serine peptidase inhibitor, Kunitz type 2)
- SPTAN1 (spectrin alpha, non-erythrocytic 1)
- SPTBN1 (spectrin beta, non-erythrocytic 1)
- SRSF6 (serine and arginine rich splicing factor 6)
- SSR3 (signal sequence receptor subunit 3)
- STEAP3 (STEAP3 metalloreductase)
- STOM (stomatin)
- STX3 (syntaxin 3)
- SUCO (SUN domain containing ossification factor)
- TGFBI (transforming growth factor beta induced)
- TGFBR3 (transforming growth factor beta receptor 3)
- TMEM47 (transmembrane protein 47)
- TNS1 (tensin 1)
- TRAM1 (translocation associated membrane protein 1)
- TRIM16 (tripartite motif containing 16)
- TRIM28 (tripartite motif containing 28)
- TSPAN8 (tetraspanin 8)
- TUBB (tubulin beta class I)
- TXN (thioredoxin)
- UBE2E3 (ubiquitin conjugating enzyme E2 E3)
- VAT1 (vesicle amine transport 1)
- WSB2 (WD repeat and SOCS box containing 2)
- YKT6 (YKT6 vesicular SNARE protein)
